Gene set: CPC018 A549 24H-nsc 3852-10.0
Species: Homo sapiens
Database: Enrichr library LINCS L1000 Chem Pert
Set type: genes differentially expressed after treatment with a drug or compound
Resource: https://clue.io/

Up-regulated or higher (69):
- ADAMTS8 (ADAM metallopeptidase with thrombospondin type 1 motif 8)
- ANXA2P1 (annexin A2 pseudogene 1)
- APOE (apolipoprotein E)
- APOOL (apolipoprotein O like)
- ARHGEF3 (Rho guanine nucleotide exchange factor 3)
- ATXN2L (ataxin 2 like)
- ATXN7L1 (ataxin 7 like 1)
- BAX (BCL2 associated X, apoptosis regulator)
- BRD3OS (BRD3 opposite strand)
- CACNA1G (calcium voltage-gated channel subunit alpha1 G)
- CAP1 (cyclase associated actin cytoskeleton regulatory protein 1)
- CBX3 (chromobox 3)
- CCR9 (C-C motif chemokine receptor 9)
- CGA (glycoprotein hormones, alpha polypeptide)
- CHD1L (chromodomain helicase DNA binding protein 1 like)
- CLDN7 (claudin 7)
- CLN8 (CLN8 transmembrane ER and ERGIC protein)
- CTBS (chitobiase)
- CYP2R1 (cytochrome P450 family 2 subfamily R member 1)
- DDX28 (DEAD-box helicase 28)
- DIPK1A (divergent protein kinase domain 1A)
- DLEC1 (DLEC1 cilia and flagella associated protein)
- DTNA (dystrobrevin alpha)
- DYRK1B (dual specificity tyrosine phosphorylation regulated kinase 1B)
- EDEM3 (ER degradation enhancing alpha-mannosidase like protein 3)
- FAM234B (family with sequence similarity 234 member B)
- FBXO24 (F-box protein 24)
- GABBR2 (gamma-aminobutyric acid type B receptor subunit 2)
- GDF10 (growth differentiation factor 10)
- GRK4 (G protein-coupled receptor kinase 4)
- GUF1 (GTP binding elongation factor GUF1)
- HACL2 (2-hydroxyacyl-CoA lyase 2)
- HAVCR1 (hepatitis A virus cellular receptor 1)
- HTR3A (5-hydroxytryptamine receptor 3A)
- HUNK (hormonally up-regulated Neu-associated kinase)
- HUS1 (HUS1 checkpoint clamp component)
- IFNGR1 (interferon gamma receptor 1)
- IRS4 (insulin receptor substrate 4)
- ITGA4 (integrin subunit alpha 4)
- ITGA5 (integrin subunit alpha 5)
- ITGA6 (integrin subunit alpha 6)
- ITPR1 (inositol 1,4,5-trisphosphate receptor type 1)
- KIF5C (kinesin family member 5C)
- LMX1B (LIM homeobox transcription factor 1 beta)
- LOXL1 (lysyl oxidase like 1)
- LSM14A (LSM14A mRNA processing body assembly factor)
- MARS1 (methionyl-tRNA synthetase 1)
- MBNL1 (muscleblind like splicing regulator 1)
- MIS18A (MIS18 kinetochore protein A)
- MLEC (malectin)
- MLNR (motilin receptor)
- NPRL3 (NPR3 like, GATOR1 complex subunit)
- OTOF (otoferlin)
- PDGFRL (platelet derived growth factor receptor like)
- PTK2B (protein tyrosine kinase 2 beta)
- PTMA (prothymosin alpha)
- RBMS1 (RNA binding motif single stranded interacting protein 1)
- REX1BD (required for excision 1-B domain containing)
- RUNX1 (RUNX family transcription factor 1)
- SHTN1 (shootin 1)
- SNRPD3 (small nuclear ribonucleoprotein D3 polypeptide)
- STUB1 (STIP1 homology and U-box containing protein 1)
- TAF4 (TATA-box binding protein associated factor 4)
- TANC2 (tetratricopeptide repeat, ankyrin repeat and coiled-coil containing 2)
- TAX1BP1 (Tax1 binding protein 1)
- TBC1D1 (TBC1 domain family member 1)
- UBQLN2 (ubiquilin 2)
- VIPAS39 (VPS33B interacting protein, apical-basolateral polarity regulator, spe-39 homolog)
- ZNF821 (zinc finger protein 821)

Down-regulated or lower (124):
- ADAM5 (ADAM metallopeptidase domain 5 (pseudogene))
- ADAT1 (adenosine deaminase tRNA specific 1)
- ADGRB1 (adhesion G protein-coupled receptor B1)
- ADI1 (acireductone dioxygenase 1)
- ADM (adrenomedullin)
- ADSS2 (adenylosuccinate synthase 2)
- AGGF1 (angiogenic factor with G-patch and FHA domains 1)
- AGL (amylo-alpha-1,6-glucosidase and 4-alpha-glucanotransferase)
- AGPAT4 (1-acylglycerol-3-phosphate O-acyltransferase 4)
- AJAP1 (adherens junctions associated protein 1)
- AKT1 (AKT serine/threonine kinase 1)
- ALDH6A1 (aldehyde dehydrogenase 6 family member A1)
- APAF1 (apoptotic peptidase activating factor 1)
- ARHGDIB (Rho GDP dissociation inhibitor beta)
- ARHGEF40 (Rho guanine nucleotide exchange factor 40)
- ARIH1 (ariadne RBR E3 ubiquitin protein ligase 1)
- ARMH3 (armadillo like helical domain containing 3)
- ARTN (artemin)
- ASB1 (ankyrin repeat and SOCS box containing 1)
- ASF1A (anti-silencing function 1A histone chaperone)
- ATF4 (activating transcription factor 4)
- B3GALT1 (beta-1,3-galactosyltransferase 1)
- BAHD1 (bromo adjacent homology domain containing 1)
- BAIAP3 (BAI1 associated protein 3)
- BCAP29 (B cell receptor associated protein 29)
- BECN1 (beclin 1)
- BMAL1 (basic helix-loop-helix ARNT like 1)
- BMP1 (bone morphogenetic protein 1)
- BTG2 (BTG anti-proliferation factor 2)
- BTN3A1 (butyrophilin subfamily 3 member A1)
- C14orf93 (chromosome 14 open reading frame 93)
- C2CD2 (C2 calcium dependent domain containing 2)
- CACNA1I (calcium voltage-gated channel subunit alpha1 I)
- CALD1 (caldesmon 1)
- CALM3 (calmodulin 3)
- CCDC81 (coiled-coil domain containing 81)
- CCL18 (C-C motif chemokine ligand 18)
- CCL4 (C-C motif chemokine ligand 4)
- CD47 (CD47 molecule)
- CD84 (CD84 molecule)
- CD86 (CD86 molecule)
- CDC16 (cell division cycle 16)
- CDK10 (cyclin dependent kinase 10)
- CDKL3 (cyclin dependent kinase like 3)
- CDKL5 (cyclin dependent kinase like 5)
- CDKN2D (cyclin dependent kinase inhibitor 2D)
- CDS1 (CDP-diacylglycerol synthase 1)
- CEND1 (cell cycle exit and neuronal differentiation 1)
- CENPA (centromere protein A)
- CETN3 (centrin 3)
- CHD3 (chromodomain helicase DNA binding protein 3)
- CIB2 (calcium and integrin binding family member 2)
- CINP (cyclin dependent kinase 2 interacting protein)
- COPS8 (COP9 signalosome subunit 8)
- COX7A2 (cytochrome c oxidase subunit 7A2)
- COX7B (cytochrome c oxidase subunit 7B)
- CPSF7 (cleavage and polyadenylation specific factor 7)
- CRB1 (crumbs cell polarity complex component 1)
- CRCT1 (cysteine rich C-terminal 1)
- CRK (CRK proto-oncogene, adaptor protein)
- CRYZ (crystallin zeta)
- CTAG2 (cancer/testis antigen 2)
- CUL9 (cullin 9)
- CYP2D6 (cytochrome P450 family 2 subfamily D member 6 (gene/pseudogene))
- CYP51A1 (cytochrome P450 family 51 subfamily A member 1)
- DAXX (death domain associated protein)
- DCAF11 (DDB1 and CUL4 associated factor 11)
- DEGS1 (delta 4-desaturase, sphingolipid 1)
- DHRS7B (dehydrogenase/reductase 7B)
- DKC1 (dyskerin pseudouridine synthase 1)
- DMWD (DM1 locus, WD repeat containing)
- DSP (desmoplakin)
- DUSP3 (dual specificity phosphatase 3)
- DUT (deoxyuridine triphosphatase)
- ECEL1 (endothelin converting enzyme like 1)
- EFNA4 (ephrin A4)
- EIF1AX (eukaryotic translation initiation factor 1A X-linked)
- EIF4G1 (eukaryotic translation initiation factor 4 gamma 1)
- ELAVL4 (ELAV like RNA binding protein 4)
- ELF4 (E74 like ETS transcription factor 4)
- ELK4 (ETS transcription factor ELK4)
- ELMO1 (engulfment and cell motility 1)
- ENTPD7 (ectonucleoside triphosphate diphosphohydrolase 7)
- EPHA3 (EPH receptor A3)
- EPOR (erythropoietin receptor)
- EYA2 (EYA transcriptional coactivator and phosphatase 2)
- FCER2 (Fc epsilon receptor II)
- FDPS (farnesyl diphosphate synthase)
- FGF18 (fibroblast growth factor 18)
- FGFR1 (fibroblast growth factor receptor 1)
- FLAD1 (flavin adenine dinucleotide synthetase 1)
- FMO2 (flavin containing dimethylaniline monoxygenase 2)
- GAB2 (GRB2 associated binding protein 2)
- GALE (UDP-galactose-4-epimerase)
- GFI1B (growth factor independent 1B transcriptional repressor)
- GNB3 (G protein subunit beta 3)
- GRK3 (G protein-coupled receptor kinase 3)
- HSPA9 (heat shock protein family A (Hsp70) member 9)
- IDUA (alpha-L-iduronidase)
- IFI44L (interferon induced protein 44 like)
- IPO13 (importin 13)
- KYAT3 (kynurenine aminotransferase 3)
- LINC00574 (long independently transcribed non-coding RNA 574)
- MYL9 (myosin light chain 9)
- NALF2 (NALCN channel auxiliary factor 2)
- NMT1 (N-myristoyltransferase 1)
- ODAD2 (outer dynein arm docking complex subunit 2)
- OXCT1 (3-oxoacid CoA-transferase 1)
- POLB (DNA polymerase beta)
- PRKACA (protein kinase cAMP-activated catalytic subunit alpha)
- PROS1 (protein S)
- PSME2 (proteasome activator subunit 2)
- PTGS2 (prostaglandin-endoperoxide synthase 2)
- PTPRC (protein tyrosine phosphatase receptor type C)
- RAB27A (RAB27A, member RAS oncogene family)
- SRC (SRC proto-oncogene, non-receptor tyrosine kinase)
- STAT5B (signal transducer and activator of transcription 5B)
- TGFBR2 (transforming growth factor beta receptor 2)
- TIMM17B (translocase of inner mitochondrial membrane 17B)
- TOP2A (DNA topoisomerase II alpha)
- TOR1A (torsin family 1 member A)
- TSPAN4 (tetraspanin 4)
- USP14 (ubiquitin specific peptidase 14)
- ZC2HC1C (zinc finger C2HC-type containing 1C)
